Organism: Homo sapiens
Source: Enrichr library HDSigDB Human 2021
Set type: gene signatures collected for Huntington's disease research
Resource: https://www.hdinhd.org/

Genes (27):
- STK32A (serine/threonine kinase 32A)
- SLC51A (solute carrier family 51 member A)
- NDST4 (N-deacetylase and N-sulfotransferase 4)
- ZIC3 (Zic family zinc finger 3)
- ANKFN1 (ankyrin repeat and fibronectin type III domain containing 1)
- NMS (neuromedin S)
- PNOC (prepronociceptin)
- OC90 (otoconin 90)
- DLX1 (distal-less homeobox 1)
- DRC1 (dynein regulatory complex subunit 1)
- NTS (neurotensin)
- RELN (reelin)
- FOXG1 (forkhead box G1)
- GPR149 (G protein-coupled receptor 149)
- ZIC4 (Zic family zinc finger 4)
- ZIC1 (Zic family zinc finger 1)
- PENK (proenkephalin)
- GCNT3 (glucosaminyl (N-acetyl) transferase 3, mucin type)
- DDC (dopa decarboxylase)
- ZIC2 (Zic family zinc finger 2)
- PANX3 (pannexin 3)
- GAD2 (glutamate decarboxylase 2)
- TRAPPC3L (trafficking protein particle complex subunit 3L)
- ZIC5 (Zic family zinc finger 5)
- CHRDL2 (chordin like 2)
- MYH7 (myosin heavy chain 7)
- GCH1 (GTP cyclohydrolase 1)

Gene set: Markers Of Preoptic Region In Hypothalamus PMID22996553
Study: PMID:22996553
